Organism: Homo sapiens
Source: Harmonizome dataset DeepCoverMOA Drug Mechanisms of Action
Set type: drug perturbation
Association: gene-small molecule associations by differential expression of gene following small molecule perturbation
Measurement: protein expression by mass spectrometry

High expression (99):
PIP, DNAH12, SEMG1, GREB1, DUOX1, PABIR2, ZNF302, PDCD4, KLHL20, KCNAB2, MT1F, FKBP1A, SEMG2, ABCA7, MAP2, SYTL2, H3C1, FAM241B, SPC24, CCDC150, ST6GAL1, RASSF8, MYO15A, ALDH3B1, IRS2,
MT2A, PBXIP1, PDLIM5, TRIB1, IRF9, ALPK3, GGACT, ZNF776, UBAP1, FBXL8, SLC25A23, RBL2, GNAI1, PDE5A, INAVA, NR1H2, CTNND2, MOSPD1, CYBRD1, S100A5, MCM9, RNASEH2C, GALNT5, OSER1, VGF,
PRRX2, ARHGEF40, COQ8A, RTN2, DST, ZMAT3, PCBD1, TANC2, MAGEE1, ZNF395, ENTPD4, B2M, CELSR2, FBXO34, ZNF28, DDAH2, MBOAT2, HSPA1L, FAM117A, MRFAP1, GUCD1, PRR36, TRAK1, PDXK, ZNF696,
HAGH, UNG, VMP1, ZNRF1, SUSD2, ESCO2, SLC66A2, POLR1H, CTHRC1, EPM2AIP1, POLE4, CEP76, CYLD, SLC25A52, PEX1, RWDD4, GSTM5, STYK1, ASF1B, SHMT1, PKHD1L1, FAM120C, TSTD2, ADGRF1

Low expression (99):
PLEKHH2, SLC7A11, FGA, CES3, HOXB9, SESN2, SH3RF2, PYGM, UST, FBXO41, NRP1, ZNF175, WSB2, FGF19, HERPUD1, SCAND1, HGFAC, DNAH8, RELT, ATP2C2, SLC7A5, TNFRSF12A, PSAT1, GPT2, FBXO31,
ASNS, SLC3A2, LSM11, FAM86B2, FN1, GRN, MID2, B3GNT3, MYCBP, PCK2, PHLDB3, PIWIL2, AMMECR1L, BRF2, METTL4, TIMM22, PFKFB1, ATP8B3, PLEKHA8, ATG4A, TRAF3IP2, POFUT3, ABTB2, CEBPB, ZNF410,
HTATIP2, CCNI, PDCD5, UPP1, SLC39A3, ACTN2, ZBTB49, STC2, TAX1BP1, RIPK4, SLC1A5, SLC1A4, CECR2, CDC42EP2, SH2B2, FGF2, BHLHA15, CCDC73, IFITM3, TDG, SLC7A6, TUBE1, MED26, SAT2, TNFRSF1A,
SLC39A14, SEMA4B, VAV1, DPY30, EIF1AX, APOB, GRK3, KRT222, SLCO4A1, CAPZB, CDK18, NCKAP5L, SLC7A1, PLD6, SELENOW, SLC35F6, PSPH, GRPEL2, SERPINI1, SLC39A8, LRFN3, LMCD1, HSPA12B, ACTN4

Gene list: CAL-101
Link: https://pubchem.ncbi.nlm.nih.gov/compound/11625818
